Organism: Mus musculus
Source: Enrichr library RNAseq Automatic GEO Signatures Mouse
Set type: genes differentially expressed between conditions of a GEO RNA-seq study

Up-regulated or higher (250):
Grp, A930009A15Rik, Acbd7, Acox2, Acss2, Adamts13, Adgrv1, Adra1b, Agbl1, AI593442, Akap9, Aknad1, Mak, Ampd3, Ankfn1, Ankrd24, Ankrd34b, Ankrd66, Ano3, Anxa4, Ap3b2, Apba1, Atoh1, Barhl1, Bbs1,
BC030867, Bdnf, Bhlhe23, Btbd17, Btn2a2, Cacna1d, Cacna1e, Cacnb2, Calca, Calm1, Camk2b, Ccdc162, Ccer2, Ccl21a, Ccp110, Cd164l2, Cd1d2, Cdh23, Cdk5rap2, Cdkl1, Celsr3, Cenpf, Cep85l, Cfap107, Cfap126,
Chrna10, Chrna9, Chst4, Cib2, Cldn11, Clec18a, Clrn1, Clrn2, Cxcl14, Cyld, D7Ertd443e, Dhx33, Dlk2, Dmxl2, Dnah8, Dnah9, Dnai2, Dnaja4, Drc1, Dscaml1, Dynlrb2, Eda2r, Efcab6, Elovl4, Enkur,
Erich3, Espnl, Esr1, Esr2, Faim2, Fam81b, Fanca, Fank1, Fat2, Fcho1, Fcrlb, Fer1l6, Fmn1, Foxj1, Fras1, Fry, Fscn2, Gcnt2, Gdap1, Gfi1, Gm1043, Gm5859, Gm904, Gm9195, Golm1,
Gpr151, Gpr152, Gpr156, Gpr179, Grid2ip, Grk1, Grxcr1, Grxcr2, Gucy1a1, Hmcn1, Htr3a, Ica1l, Icos, Il25, Il31ra, Jag2, Kcna10, Kcnh6, Kcnmb2, Kcp, Kif19a, Kif23, Kif27, Kif28, Kit,
Klhdc7b, Kncn, Knstrn, Lhfpl5, Lhx3, Lmod1, Lmod3, Loxhd1, Lrp2, Lrrc10b, Lrrc43, Lrtm2, Mamdc2, Map3k13, Mfng, Mgat5b, Mindy4b-ps, Mkrn2os, Mmp24, Mup2, Mycbpap, Mylk4, Myo15a, Myo1h, Myo3a,
Myo3b, Myo6, Myo7a, Myom1, Nbas, Ndufs5, Nek11, Nf2, Nhlh1, Nrxn3, Odad2, Ogt, Otof, Pacrg, Pak3, Palld, Palm3, Paqr9, Pcp2, Pcp4, Pdzd7, Phtf2, Pierce1, Pitpnm3, Pjvk,
Pkhd1l1, Pkn3, Pla2g7, Plch2, Plin5, Pou4f3, Ppp1r27, Ppp4r4, Prkaa2, Ptgir, Ptpn3, Ptprq, Rab3ip, Rasd2, Reg3g, Rimbp2, Rin1, Rnf152, RP23-281F13.1, Rpl29, Rps2, Rsrp1, Ryr2, Sall3, Scg5,
Scn11a, Scn4a, Sema5b, Septin6, Sh2d4a, Sh2d4b, Slc12a2, Slc16a11, Slc26a5, Slc34a3, Slc38a6, Slc52a3, Slc7a14, Slc8a2, Spag6l, Spmip6, Srd5a1, St6galnac2, St8sia3, Strc, Strip2, Styxl2, Sv2b, Syne4, Syt14,
Tafa3, Tcerg1l, Tekt3, Thsd7b, Tma7, Tmc2, Tmcc2, Tmem117, Tmem255b, Tmem91, Trim36, Trim45, Ttc21a, Ttc24, Tunar, Twf2, Ubash3b, Ucp3, Ush2a, Usp20, Vinac1, Wee2, Xirp2, Zfp365, Zfp503

Down-regulated or lower (250):
2310022B05Rik, 4930523C07Rik, 6030498E09Rik, Abcc12, Abi3bp, Ackr3, Acot1, Acta2, Actg2, Adam8, Adamts15, Adamts16, Adgrg6, Adgrl1, Adora1, Agr3, AIM1, Aldh5a1, Ankrd37, Ankrd63, Ano1, Anxa5, Apc, Apoa4, Arhgap27,
Asic2, BC002163, BC021891, Bcar3, Bmper, Bricd5, Ca14, Card14, Carhsp1, Ccsap, Cd72, Cdkn1b, Cep41, Chrdl1, Cimip4, Cldn1, Cntnap3, Col13a1, Colgalt2, Cox4i2, Crhr1, Cst3, Ctdsp2-ps, Ctse, Dbi,
Dgat2, Dgkb, Dock5, Dok4, Dok5, Eda, Egfl6, Egfr, Emilin2, Enpp1, Epb41l4b, Esyt3, Eva1a, Exph5, F12, Fcrl2, Fgf15, Fgf2, Fgf3, Fgfrl1, Fibcd1, Flt1, Fndc7, Fosb, Frmd4a,
Fubp3, Fuca1, Fxyd6, Fzd9, G6pdx, Gabra5, Galnt10, Galnt2, Galr1, Gipc2, Gm10182, Gm266, Gm5898, Gm7993, Gng4, Gpn2, Gria4, Grik3, Grin2b, H4c8, Hcn4, Hdac1-ps, Hdc, Hes5, Hey1,
Heyl, Hs3st1, Hsd17b6, Htr1d, Id4, Igfbp3, Il4ra, Inpp5j, Ism1, Itgbl1, Itprid2, Jak2, Kcnk3, Kcnk6, Kif26b, Klf5, Klhl14, Kremen1, Krt8, Lap3, Lfng, Lhfpl7, Lox, Lsamp, Ltb,
Ly6h, Mansc4, Gck, Mapk9, Marchf4, Meox1, Mettl24, Mgam, Mgat3, Mmp11, Mmp28, Mrpl9, Msx2, Mthfd1l, Mthfsl, Myzap, Nap1l4, Ncan, Notch1, Notum, Nptx2, Nrcam, Nrgn, Ntn4, Paqr8,
Parm1, Pde1b, Pdgfb, Pdk1, Pdzd2, Phlpp1, Piwil4, Pla2g4d, Pld5, Plet1, Pmch, Pnliprp1, Pole, Rbp7, Ppp1r12b, Ppp1r14c, Prdm12, Prickle2, Prkcq, Prox1, Prss23, Prss3, Psd, Ptprg, Ptprk,
Ptprt, Pycr1, Rab3b, Ramp3, Rasal1, Rasl10b, Retnlg, Rflnb, Rnd2, Rps18-ps6, Rps3a1, S100a1, S100a6, Sack1g, Sapcd2, Scube2, Sdc1, Sec61a1, Sla, Sfrp1, Slain1, Slc22a3, Slc25a18, Slc26a2, Slc39a6,
Slc39a8, Slc44a5, Slc46a3, Slc6a1, Slitrk2, Smagp, Smim3, Smpdl3a, Snx22, Socs2, Socs6, Spats2l, Sphk1, Sstr3, Stox1, Stx11, Stx6, Synm, Tceal3, Tceal6, Tgfa, Thbs1, Tlr2, Tm4sf1, Tmem200a,
Tmem200b, Tmem255a, Tmem74b, Tmem79, Tmem86a, Tmprss5, Tnfrsf11a, Tnfrsf23, Tnnt1, Tox2, Tram2, Trh, Trim25, Trim50, Ttyh1, Tuba1a, Tuba1b, Twist1, Uchl1, Ucma, Vill, Wfdc12, Yaf2, Zdhhc2, Zfp853

Gene set: Extensive Supporting Mitotic Cochlea GSE86204 3
Study: GSE86204
